Organism: Homo sapiens
Source: Enrichr library L1000 Kinase and GPCR Perturbations
Set type: genes differentially expressed after knockdown, knockout, mutation or overexpression of the named gene
Resource: https://clue.io/

Up-regulated or higher (300):
CD244, RIN1, CYP2B6, GNB1L, KHDRBS2, UCP3, PSMD12, MAL, KRT3, PFDN6, STATH, IL33R, LINC03124, EIF2B4, TNXB, SPAG11A, SDHB, GNAI1, SPP1, HIF3A, MNX1, DPY19L4, MYEF2, RPL13P5, IL1RAPL2,
TAF2, BOK, TNFSF15, PRLH, RALGPS2, VPS37A, GPR52, NTN1, TNIK, ENTPD7, CTRB2, MAPK4, ZC3H3, SLC16A8, CCDC33, PTTG3P, DHX15, FOXJ1, SLC11A2, NOS2, PRAMEF12, NCR2, CCND1, MDM4, CDC50A,
AGPAT4, IGSF1, ZBTB32, MYO1B, GJA8, CNR2, MASP2, ALOX15B, MCOLN1, BRD7P3, RNF19A, VDAC1, KCNIP2, TACR1, IL18BP, LOC254896, ADAM2, H1-1, KANK3, HEATR6, RB1, SP3P, CNPY4, OR2H2, DAGLA,
WNT8B, KHDC4, FGFR2, AGRN, TAAR5, HERC6, TMEM208, KLHL35, TSC22D3, ZFPL1, ABHD10, AP2A2, PHF24, SHOX, SMPD2, SLC49A3, PDZD8, CAMK2B, OR1E1, OR52A1, KRT19P2, ELAC1, SP140, ADD2, KRT84,
MRGBP, ALDOAP2, ARR3, RIMS1, MEPE, TRAPPC6A, CDH4, COX7A2, SUSD5, EBAG9, RBM39, PTGER1, MKRN7P, AAK1, TGFB2, PRSS23, BNIP3, PPP6C, TUBGCP2, SELENOP, SLC24A2, MMP27, POU2F2, GLP2R, CA5BP1,
IFNA21, OR10J1, LMAN2, DLC1, FOXP3, MKRN3, PNLIPRP1, ACKR2, DGCR8, DECR2, ABHD18, TAF1A, GML, OTUD7B, SS18L1, EWSR1, SNRPG, SHANK2, DCHS2, RPL23AP32, ZBTB7B, CRTAC1, PAGE4, NEUROD2, SLC35A5,
GRN, CSTF1, LPAL2, C6orf62, KRT8, DLL3, STYXL1, GABRQ, ZNF550, CROCC, COPZ2, C8A, DDO, HBB, RGSL1, STN1, GDF2, SUGP1, FAM149B1, SATB1, MOSPD2, EPB41L4A, CACNA1A, CCDC40, F11,
EZH1, MYO3A, ATOH1, ID4, NOS1, P4HA1, HTT, MEF2A, ADRB2, ADGRB1, ZZZ3, GDNF, MAMLD1, TEX28, CDKL2, MTF2, TM2D1, CDKL5, MYH7B, POSTN, GFRA2, PRX, RGS14, TMSB4Y, MC5R,
HFE, ETV6, PAX3, HYAL2, ZNF451, IGHA1, APOC4, RCVRN, GRIN1, VPS53, KCTD7, DNAAF1, SLC31A2, LRRC47, CTNNA3, DDX49, CHORDC1, LOC399904, SLC17A9, ARSD, EIPR1, TRPC7, TUB, CBR1, GRP,
PCDHB6, EXO5, INS, FUT1, GABRG2, LEP, ZNF335, MGAT3, ZFP30, POU3F3, SYNGR4, RSPH6A, OCLM, PRPH2, FLJ22184, MCOLN3, ATRX, ECH1, LARP7, KIR2DS3, SPTBN5, CREBZF, APAF1, PRKAA2, UBXN1,
RIPOR2, AVP, MAT1A, RGS12, OR1G1, INSIG1, DOK3, ASPSCR1, CHAT, PTPN3, CIZ1, LRRC36, TRHR, CELA3B, PSMD4, PLA2G1B, CNIH1, RREB1, FBXO42, YY2, PKNOX2, CRYGA, RBPJL, DNAH17, MARS1,
OR2H1, DNAJB14, CCL13, SLC1A7, SIGLEC6, RBM26, NARF, ACADS, FGF18, PPP2R5A, MBL1P, LOC157562, ASMTL-AS1, CACNG5, LAMTOR5, ADAMTS8, EFR3B, ZNF224, KLF15, DLGAP1, MAS1, DDR1-DT, NXPE4, RGR, SCT

Down-regulated or lower (300):
ABCB6, ABCB8, ABL2, ADAM15, ADIPOQ, ADRA1A, AGFG2, AGO1, AMDHD2, ANAPC1, ANGEL1, ANKRD2, AP4E1, AP5M1, APLP2, ARHGAP1, ARHGAP33, ARHGEF11, ARID5A, AUNIP, BAG6, BAZ2A, BCAP31, BCL3, BCR,
BORA, BTD, C9orf40, CACNA1S, CAD, CADPS, CATSPERG, CAVIN1, CCDC71, CD226, CD28, CDH20, CDK4, CDK5RAP3, CFP, CHCHD3, CHMP1A, CHRNA2, CHRNA6, CIC, CLPB, CMTR1, COA1, COLEC11, CPSF1,
CRCP, CREB1, CSDC2, CSK, CT55, CXCR5, CYP20A1, DAZAP1, DCP2, DES, DGKE, DKK2, DLD, DMWD, DOCK5, DOCK6, DPH2, DRG2, DRICH1, DTX2, EEA1, EEF1A1, EIF5, ELK4, ELMO2,
ENTPD5, EOGT, ERBB3, EXOC5, EXOC6B, EXOSC4, EXTL3, F7, FAM120C, FASTKD4, FBL, FBXO4, FKSG49, FOLH1, FOXH1, FRMD8, FSCN2, FZR1, GABARAP, GMEB2, GNL3LP1, GP2, GP6, GPN1, GPR157,
GPR25, GRWD1, GUCA1B, GUF1, H2BC12, H2BC14, H2BC3, HAND2, HIC1, HIF1AN, HS3ST3B1, HSD17B14, HTN1, HTN3, HUS1, IFT52, IGHG1, ILK, IMPDH1, INPP1, IPPK, ITGB3, ITPA, KAT2A, KAT6A,
KCNJ10, KCNV2, KCTD20, KLHL22, KLHL7, KRT35, LBR, LILRA2, LIMK1, LINC00328, LMBR1L, LOC646934, LRP8, LSP1, MAP2K2, MAP2K3, MAP3K13, MAPK8IP2, MAPKAPK2, MAX, MCL1, METTL16, MIS18A, MLL4, MOS,
MSC, MVK, MYC, MYH3, NAGK, NASP, NCOA4, NDUFAF5, NFKB2, NIN, NINL, NOL10, NPAT, NR2C2, NT5M, NXT1, OGG1, OPRD1, OSM, PA2G4, PANX1, PBRM1, PCDHA3, PEG3, PER1,
PI4KB, PIK3R2, PLAC1, PLEKHM2, PML, PMS2P1, POGK, POLDIP3, POLR1F, POU5F1P4, PPIP5K1, PRKAR2B, PRMT2IP, PRRG2, PSD4, PSEN1, PSMC5, PSMD2, PSME3, PTGDR, PTPRA, PUM3, RAB28, RAD23A, RAPSN,
RASAL2, RBM38, RBM42, RBM48, RBMY2FP, RECQL5, RERE, RERGL, RNASE4, RNF187, RNF216, RPL30, RPL34, RPS10, RPS15A, RPS16, RPS18, RPS19, RPSA, RRP1B, RSRC1, RTRAF, RXRB, SCN7A, SIRT6,
SLC12A3, SLC19A1, SLC19A3, SLC25A16, SLC28A3, SMARCAL1, SMO, SNAI1, SND1, SNN, SNORA21, SNU13, SORBS3, SOX14, SOX30, SP140L, SPEG, SPTB, SRF, SSRP1, STAMBPL1, STAT5A, SZRD1, TAOK3, TCP1,
TG, TGFBI, THAP1, THSD7A, TIA1, TIMM8A, TJP1, TKT, TLL2, TLN2, TMEFF1, TMEM238L, TMEM259, TMEM38B, TNFRSF10D, TNFSF18, TNPO3, TOE1, TPH1, TPRA1, TREM1, TRIM66, TRIP4, TRMT61A, TRPC3,
TUBG2, TYRO3, TYW2, UBE2D1, UBOX5, ULK4, USP39, VSX1, WASHC4, WDR25, WDR4, XYLB, ZBTB6, ZBTB7C, ZC3HAV1, ZFP37, ZKSCAN5, ZMYM5, ZNF239, ZNF471, ZNF518A, ZNF576, ZNF592, ZNF668, ZNF701

Gene set: GPR142 knockdown 96h MCF7
